MMUT
Homo sapiens, Harmonizome dataset CM4AI KOLF21J CRISPRi Gene Perturbation Atlas

methylmalonyl-CoA mutase (NCBI Entrez Gene Database, 4594)

Set type: gene perturbation
Association: gene-gene perturbation associations by differential expression of gene A following perturbation of gene B
Measurement: gene expression by RNA-seq

Increased expression (230):
OR5P3, UNC13D, TNFSF14, UMOD, OR10A2, NPSR1, AKR1C1, GYPB, SLC23A1, RFPL2, PCDHB4, NDST4, OR1A1, RNF17, COL20A1, LURAP1L, DNAJC5G, OR4F17, CELF3, MAGEA4, ADRB2, GLUD2, EIF6, ASMT, CXCL1,
MYO1G, GALR2, CLCN1, CYP27B1, LUZP4, PRDM1, EMCN, CCDC83, PCDHGA12, PRDM12, TAS2R19, CRYGN, RAPSN, SNPH, PTGER1, UMODL1, KCNE4, CBY3, HGD, YY2, LRRIQ4, PCDHGA11, XPNPEP2, LOC124900192, BNIP5,
DNAAF8, ERVW-1, YIPF7, ROPN1B, OPRM1, CCER2, ASB2, OR52E5, TEKTIP1, DUSP29, GARIN1A, OR9H1, OR5BS1, TBC1D3I, LRRC8C-DT, SPMIP8, H2BK1, H3C14, SMIM35, DEFB131B, GCSAM, ARAF, ABO, PTPRH, RHOXF2,
PRB2, PCDHB14, REG4, FOXD2, COX7A1, OR2A1, NRN1, ZNF280A, C3orf80, FCER2, WDR93, ZAR1L, OR10AG1, ARHGAP15, IL1R1, PRR4, PRRT4, GZMM, TBL1XR1, ZNF582, PFKFB1, MAGEB17, SYNE3, AQP4, CDHR2,
DUOX2, FAM163A, WFDC8, CALHM3, MAB21L1, RIBC2, EDN2, KRTAP5-11, FRS3, ESAM, MBOAT4, RAD51AP2, ENDOU, CCDC152, FNDC1, KCNK9, TBXA2R, VWA7, LIME1, CLUL1, ERVV-2, KCNA3, PCDHAC1, CXorf58, DRC1,
SRD5A2, GCNT3, SLN, CAPSL, HMGB4, ASB9, SMIM17, KISS1, FCRL4, CRHBP, NOBOX, TCAP, CDH26, MZB1, NPR3, IRX4, FOXO6, PSTPIP1, SUN3, ERP27, CASR, CMPK2, RAB7B, EPX, CEACAM21,
C10orf95, LKAAEAR1, IRX3, OR56B1, GALNT15, EBI3, TMEM184A, SCN3A, OR6B1, NTSR1, TMIGD2, GRAPL, GH2, HNRNPA3, EXOSC5, RBFA, MOGAT1, BST1, PPM1G, INCA1, PSMC3, EIF5, PMFBP1, NR1D1, TRIM17,
SGO1, DMTF1, RFESD, OVCH2, TRERF1, ITPR2, LMNB1, C16orf95, SMO, ERC2, B3GALNT2, RTTN, GULP1, HGH1, YWHAE, HNRNPUL2, SRSF12, ATP11C, ENOSF1, MEMO1, PRPSAP2, LTAP1, HIGD1A, NQO2, NFKBIA,
TCTN1, PDLIM1, NUP107, NT5DC2, EEF1E1, BTBD1, SPACA6, NDUFA6, PRKG1, TTC7B, TRIT1, ENAH, UBL7, EPDR1, PALM3, RBCK1, MAPKAPK3, RNASEH2C, SELENOS, PAGR1, RAB11B, TMEM51, DYRK4, STX16, CHMP2A,
BCAT2, KIAA0319L, THOC7, SMC6, CLCN5

Decreased expression (119):
- DTX1 (deltex E3 ubiquitin ligase 1)
- TATDN1 (TatD DNase domain containing 1)
- CCDC15 (coiled-coil domain containing 15)
- C16orf89 (chromosome 16 open reading frame 89)
- YJEFN3 (YjeF N-terminal domain containing 3)
- C5orf47 (chromosome 5 open reading frame 47)
- EEF1AKMT1 (EEF1A lysine methyltransferase 1)
- CACNG6 (calcium voltage-gated channel auxiliary subunit gamma 6)
- H4C2 (H4 clustered histone 2)
- SMIM47 (small integral membrane protein 47)
- CXCL17 (C-X-C motif chemokine ligand 17)
- ABT1 (activator of basal transcription 1)
- FAAP24 (FA core complex associated protein 24)
- ZFP69B (ZFP69 zinc finger protein B)
- HSD11B1L (hydroxysteroid 11-beta dehydrogenase 1 like)
- CLSTN2 (calsyntenin 2)
- RBM5 (RNA binding motif protein 5)
- PAMR1 (peptidase domain containing associated with muscle regeneration 1)
- ZNF630 (zinc finger protein 630)
- RHBDF2 (rhomboid 5 homolog 2)
- TWSG1 (twisted gastrulation BMP signaling modulator 1)
- DXO (decapping exoribonuclease)
- VWC2 (von Willebrand factor C domain containing 2)
- PI15 (peptidase inhibitor 15)
- RAB20 (RAB20, member RAS oncogene family)
- CSNK2A3 (casein kinase 2 alpha 3)
- SMCO2 (single-pass membrane protein with coiled-coil domains 2)
- PSD4 (pleckstrin and Sec7 domain containing 4)
- TNFRSF18 (TNF receptor superfamily member 18)
- EMILIN2 (elastin microfibril interfacer 2)
- GLYCTK (glycerate kinase)
- PPP1R3E (protein phosphatase 1 regulatory subunit 3E)
- C10orf90 (chromosome 10 open reading frame 90)
- SPMIP6 (sperm microtubule inner protein 6)
- PHYHIPL (phytanoyl-CoA 2-hydroxylase interacting protein like)
- RXFP1 (relaxin family peptide receptor 1)
- C2orf69 (chromosome 2 open reading frame 69)
- DRICH1 (aspartate rich 1)
- E2F2 (E2F transcription factor 2)
- LMO3 (LIM domain only 3)
- KHNYN (KH and NYN domain containing)
- LENG9 (leukocyte receptor cluster member 9)
- IRF9 (interferon regulatory factor 9)
- B3GALT2 (beta-1,3-galactosyltransferase 2)
- ZNF853 (zinc finger protein 853)
- TLCD2 (TLC domain containing 2)
- GALNTL6 (polypeptide N-acetylgalactosaminyltransferase like 6)
- ETNPPL (ethanolamine-phosphate phospho-lyase)
- SAMD5 (sterile alpha motif domain containing 5)
- SNCB (synuclein beta)
- CNGB3 (cyclic nucleotide gated channel subunit beta 3)
- PCDH19 (protocadherin 19)
- IL1A (interleukin 1 alpha)
- OLFML1 (olfactomedin like 1)
- TTBK1 (tau tubulin kinase 1)
- GPR68 (G protein-coupled receptor 68)
- CCDC78 (coiled-coil domain containing 78)
- ADAM11 (ADAM metallopeptidase domain 11)
- ACTR3C (actin related protein 3C)
- NDC1 (NDC1 transmembrane nucleoporin)
- LEPROT (leptin receptor overlapping transcript)
- HAP1 (huntingtin associated protein 1)
- LY6G5B (lymphocyte antigen 6 family member G5B)
- ARHGAP17 (Rho GTPase activating protein 17)
- CHM (CHM Rab escort protein)
- MGME1 (mitochondrial genome maintenance exonuclease 1)
- NKAIN1 (sodium/potassium transporting ATPase interacting 1)
- BCAM (basal cell adhesion molecule (Lutheran blood group))
- MREG (melanoregulin)
- ZBTB44 (zinc finger and BTB domain containing 44)
- TOMM34 (translocase of outer mitochondrial membrane 34)
- TASOR (transcription activation suppressor)
- DONSON (DNA replication fork stabilization factor DONSON)
- SCN4A (sodium voltage-gated channel alpha subunit 4)
- CDH6 (cadherin 6)
- HTRA1 (HtrA serine peptidase 1)
- BTBD6 (BTB domain containing 6)
- NATD1 (N-acetyltransferase domain containing 1)
- TAPT1 (transmembrane anterior posterior transformation 1)
- CDKN2D (cyclin dependent kinase inhibitor 2D)
- MANSC1 (MANSC domain containing 1)
- LYSMD2 (LysM domain containing 2)
- CLDND2 (claudin domain containing 2)
- KCNH1 (potassium voltage-gated channel subfamily H member 1)
- SMAD9 (SMAD family member 9)
- MAL2 (mal, T cell differentiation protein 2)
- UNKL (unk like zinc finger)
- MATN1 (matrilin 1)
- DENND1C (DENN domain containing 1C)
- UNC45A (unc-45 myosin chaperone A)
- APC (APC regulator of Wnt signaling pathway)
- PFDN5 (prefoldin subunit 5)
- ZNF777 (zinc finger protein 777)
- LAMC1 (laminin subunit gamma 1)
- SENP6 (SUMO specific peptidase 6)
- MPHOSPH10 (M-phase phosphoprotein 10)
- ENPP2 (ectonucleotide pyrophosphatase/phosphodiesterase 2)
- LRP12 (LDL receptor related protein 12)
- TDP1 (tyrosyl-DNA phosphodiesterase 1)
- GTF2H3 (general transcription factor IIH subunit 3)
- EPS8L2 (EPS8 signaling adaptor L2)
- RABAC1 (Rab acceptor 1)
- EBLN2 (endogenous Bornavirus like nucleoprotein 2)
- TFDP1 (transcription factor Dp-1)
- TTLL11 (tubulin tyrosine ligase like 11)
- DKKL1 (dickkopf like acrosomal protein 1)
- PICALM (phosphatidylinositol binding clathrin assembly protein)
- NFKB1 (nuclear factor kappa B subunit 1)
- CCNF (cyclin F)
- CDCP1 (CUB domain containing protein 1)
- POLR1A (RNA polymerase I subunit A)
- SCUBE2 (signal peptide, CUB domain and EGF like domain containing 2)
- CCT6B (chaperonin containing TCP1 subunit 6B)
- WDR26 (WD repeat domain 26)
- FAM110B (family with sequence similarity 110 member B)
- MGRN1 (mahogunin ring finger 1)
- SORBS3 (sorbin and SH3 domain containing 3)
- UBXN2A (UBX domain protein 2A)
- EPS8 (EGFR pathway substrate 8, signaling adaptor)
